Organism: Homo sapiens
Source: Enrichr library LINCS L1000 Chem Pert
Set type: genes differentially expressed after treatment with a drug or compound
Resource: https://clue.io/

Up-regulated or higher (102):
AAK1, ACTB, ADAMTS8, AKAP13, AMZ2, APMAP, ARFGAP1, ASRGL1, ATP6V0C, ATP8A1, ATXN10, BAHCC1, BEX4, C5, CAV2, CBFA2T2, CCDC25, CCND2, CCR9, CDC14B, CDK19, CRYGA, CRYGB, CSNK1A1, CUL5,
DIMT1, DNMT1, DNTTIP2, EID1, ELAVL4, ENPP1, EPS8, ERC2, EXT1, FUBP1, H2BC8, HEY1, HLA-DRA, HOOK2, HSPG2, HTR2C, HTR5A, ID2, IL27RA, IRS1, JMJD7, KATNA1, LETM1, LIMCH1, MICALL1,
MNAT1, MTHFD2, NALF2, NAXD, NT5DC2, PCCB, PLEKHH3, PLOD2, PLP1, PLS3, PLSCR2, PLVAP, PLXDC1, PLXNA1, PLXNB1, PMP22, PODXL, POLR3F, PPP1R14B, PTPRC, RAB11FIP2, RFPL2, RFX1, RIMS2, RNASEH2A,
RPAP1, SERPINB3, SFRP1, SHC1, SLC22A1, SLC25A16, SLC29A1, SLC30A10, SLC38A6, SLC38A7, SNAPC3, SOD2, SOX11, SPPL2B, SQLE, SRC, SRGN, SRPK3, SSTR3, TEAD3, THUMPD1, TMCO1, TSKU, UCP3, VHL,
ZNF10, ZZEF1

Down-regulated or lower (72):
- ACTL7A (actin like 7A)
- ALDH3B1 (aldehyde dehydrogenase 3 family member B1)
- ANK2 (ankyrin 2)
- APRT (adenine phosphoribosyltransferase)
- ARHGAP25 (Rho GTPase activating protein 25)
- ARHGEF7 (Rho guanine nucleotide exchange factor 7)
- ARPP19 (cAMP regulated phosphoprotein 19)
- ASAP2 (ArfGAP with SH3 domain, ankyrin repeat and PH domain 2)
- ASAP3 (ArfGAP with SH3 domain, ankyrin repeat and PH domain 3)
- ATF4 (activating transcription factor 4)
- ATP2B3 (ATPase plasma membrane Ca2+ transporting 3)
- ATXN7L1 (ataxin 7 like 1)
- BABAM2 (BRISC and BRCA1 A complex member 2)
- C4BPA (complement component 4 binding protein alpha)
- CACNA1I (calcium voltage-gated channel subunit alpha1 I)
- CASP6 (caspase 6)
- CDK2 (cyclin dependent kinase 2)
- CEP97 (centrosomal protein 97)
- CNNM3 (cyclin and CBS domain divalent metal cation transport mediator 3)
- CPNE3 (copine 3)
- CRB1 (crumbs cell polarity complex component 1)
- DLGAP2 (DLG associated protein 2)
- DNAJC9 (DnaJ heat shock protein family (Hsp40) member C9)
- EDNRB (endothelin receptor type B)
- EGR4 (early growth response 4)
- EPHX2 (epoxide hydrolase 2)
- ETV5 (ETS variant transcription factor 5)
- EZR (ezrin)
- FBLN1 (fibulin 1)
- FPGS (folylpolyglutamate synthase)
- FZD7 (frizzled class receptor 7)
- GABRA4 (gamma-aminobutyric acid type A receptor subunit alpha4)
- GABRR2 (gamma-aminobutyric acid type A receptor subunit rho2)
- GATA3 (GATA binding protein 3)
- GM2A (ganglioside GM2 activator)
- GPRASP3 (G protein-coupled receptor associated sorting protein family member 3)
- GRB7 (growth factor receptor bound protein 7)
- HOXA6 (homeobox A6)
- HPCAL4 (hippocalcin like 4)
- HSPH1 (heat shock protein family H (Hsp110) member 1)
- ILRUN (inflammation and lipid regulator with UBA-like and NBR1-like domains)
- KCNK5 (potassium two pore domain channel subfamily K member 5)
- KCTD12 (potassium channel tetramerization domain containing 12)
- LDB3 (LIM domain binding 3)
- MELK (maternal embryonic leucine zipper kinase)
- NOS3 (nitric oxide synthase 3)
- NPM1 (nucleophosmin 1)
- PPP1R17 (protein phosphatase 1 regulatory subunit 17)
- PPP2R5D (protein phosphatase 2 regulatory subunit B'delta)
- PSMA7 (proteasome 20S subunit alpha 7)
- RNH1 (ribonuclease/angiogenin inhibitor 1)
- RTN2 (reticulon 2)
- SPEN (spen family transcriptional repressor)
- TGFB1 (transforming growth factor beta 1)
- TNFRSF25 (TNF receptor superfamily member 25)
- TSPAN4 (tetraspanin 4)
- VPS28 (VPS28 subunit of ESCRT-I)
- ZNF132 (zinc finger protein 132)
- ZNF783 (zinc finger protein 783)
- ZNF79 (zinc finger protein 79)
- ZNF821 (zinc finger protein 821)
- ZNF83 (zinc finger protein 83)
- ZNF862 (zinc finger protein 862)
- ZNF91 (zinc finger protein 91)
- ZNHIT2 (zinc finger HIT-type containing 2)
- ZNHIT3 (zinc finger HIT-type containing 3)
- ZNHIT6 (zinc finger HIT-type containing 6)
- ZSCAN18 (zinc finger and SCAN domain containing 18)
- ZSCAN2 (zinc finger and SCAN domain containing 2)
- ZSCAN5A (zinc finger and SCAN domain containing 5A)
- ZSWIM1 (zinc finger SWIM-type containing 1)
- ZWILCH (zwilch kinetochore protein)

Set: CPC014 HA1E 6H-a8674-10.0
